Organism: Homo sapiens
Source: Harmonizome dataset Carcinogenome Chemical Perturbation Carcinogenicity Signatures
Set type: small molecule perturbation
Association: gene-small molecule perturbation associations by differential expression of gene following small molecule perturbation
Measurement: gene expression by L1000 assay

Increased expression (58):
- PPARG (peroxisome proliferator activated receptor gamma)
- ALDOC (aldolase, fructose-bisphosphate C)
- ABHD4 (abhydrolase domain containing 4, N-acyl phospholipase B)
- PSMB8 (proteasome 20S subunit beta 8)
- TCEA2 (transcription elongation factor A2)
- HMGCR (3-hydroxy-3-methylglutaryl-CoA reductase)
- FDFT1 (farnesyl-diphosphate farnesyltransferase 1)
- NOTCH1 (notch receptor 1)
- ELOVL6 (ELOVL fatty acid elongase 6)
- ABCC5 (ATP binding cassette subfamily C member 5)
- TCTN1 (tectonic family member 1)
- STAP2 (signal transducing adaptor family member 2)
- CDC45 (cell division cycle 45)
- MYLK (myosin light chain kinase)
- ECH1 (enoyl-CoA hydratase 1)
- VAT1 (vesicle amine transport 1)
- ATP11B (ATPase phospholipid transporting 11B (putative))
- WFS1 (wolframin ER transmembrane glycoprotein)
- NUDT9 (nudix hydrolase 9)
- ALAS1 (5'-aminolevulinate synthase 1)
- NSDHL (NAD(P) dependent 3-beta-hydroxysteroid dehydrogenase NSDHL)
- RFNG (RFNG O-fucosylpeptide 3-beta-N-acetylglucosaminyltransferase)
- SOAT2 (sterol O-acyltransferase 2)
- TIMM22 (translocase of inner mitochondrial membrane 22)
- RAP1GAP (RAP1 GTPase activating protein)
- MTERF3 (mitochondrial transcription termination factor 3)
- LYN (LYN proto-oncogene, Src family tyrosine kinase)
- HMOX1 (heme oxygenase 1)
- HMGCS1 (3-hydroxy-3-methylglutaryl-CoA synthase 1)
- KLHL21 (kelch like family member 21)
- UBE2L6 (ubiquitin conjugating enzyme E2 L6)
- RALGDS (ral guanine nucleotide dissociation stimulator)
- STXBP1 (syntaxin binding protein 1)
- TMEM97 (transmembrane protein 97)
- HLA-DRA (major histocompatibility complex, class II, DR alpha)
- SFTPB (surfactant protein B)
- PIGB (phosphatidylinositol glycan anchor biosynthesis class B)
- MVP (major vault protein)
- TMEM109 (transmembrane protein 109)
- IKBKE (inhibitor of nuclear factor kappa B kinase subunit epsilon)
- DECR1 (2,4-dienoyl-CoA reductase 1)
- SATB1 (SATB homeobox 1)
- SCGB1D1 (secretoglobin family 1D member 1)
- PACSIN3 (protein kinase C and casein kinase substrate in neurons 3)
- PCYT2 (phosphate cytidylyltransferase 2, ethanolamine)
- CCDC92 (coiled-coil domain containing 92)
- TIAM1 (TIAM Rac1 associated GEF 1)
- TPD52L2 (TPD52 like 2)
- MXI1 (MAX interactor 1, dimerization protein)
- DDX42 (DEAD-box helicase 42)
- TIPARP (TCDD inducible poly(ADP-ribose) polymerase)
- SQLE (squalene epoxidase)
- MINDY1 (MINDY lysine 48 deubiquitinase 1)
- LGALS1 (galectin 1)
- NMU (neuromedin U)
- XPNPEP1 (X-prolyl aminopeptidase 1)
- NUPR1 (nuclear protein 1, transcriptional regulator)
- SLC25A1 (solute carrier family 25 member 1)

Decreased expression (45):
- PCNA (proliferating cell nuclear antigen)
- UBE2C (ubiquitin conjugating enzyme E2 C)
- ZNF586 (zinc finger protein 586)
- CDC20 (cell division cycle 20)
- IER3 (immediate early response 3)
- RPS4Y1 (ribosomal protein S4 Y-linked 1)
- FBXL12 (F-box and leucine rich repeat protein 12)
- ZNF274 (zinc finger protein 274)
- PLK1 (polo like kinase 1)
- FASTKD5 (FASTK mitochondrial RNA regulator 5)
- LDHD (lactate dehydrogenase D)
- CDK1 (cyclin dependent kinase 1)
- ADI1 (acireductone dioxygenase 1)
- HERPUD1 (homocysteine inducible ER protein with ubiquitin like domain 1)
- PSRC1 (proline and serine rich coiled-coil 1)
- SLC7A5 (solute carrier family 7 member 5)
- ST6GALNAC2 (ST6 N-acetylgalactosaminide alpha-2,6-sialyltransferase 2)
- EPB41L2 (erythrocyte membrane protein band 4.1 like 2)
- FAT1 (FAT atypical cadherin 1)
- PKIG (cAMP-dependent protein kinase inhibitor gamma)
- PSMD2 (proteasome 26S subunit ubiquitin receptor, non-ATPase 2)
- TOP2A (DNA topoisomerase II alpha)
- RPS5 (ribosomal protein S5)
- DHX29 (DExH-box helicase 29)
- HAT1 (histone acetyltransferase 1)
- SLC35F2 (solute carrier family 35 member F2)
- MAPK13 (mitogen-activated protein kinase 13)
- YME1L1 (YME1 like 1 ATPase)
- MYCBP (MYC binding protein)
- CCNA2 (cyclin A2)
- PCCB (propionyl-CoA carboxylase subunit beta)
- RNF167 (ring finger protein 167)
- SMC4 (structural maintenance of chromosomes 4)
- TLR4 (toll like receptor 4)
- CD320 (CD320 molecule)
- NDC80 (NDC80 kinetochore complex component)
- NUP85 (nucleoporin 85)
- TCERG1 (transcription elongation regulator 1)
- LSM5 (LSM5 homolog, U6 small nuclear RNA and mRNA degradation associated)
- TBPL1 (TATA-box binding protein like 1)
- PGAM4 (phosphoglycerate mutase family member 4)
- ANKRD10 (ankyrin repeat domain 10)
- ASH1L (ASH1 like histone lysine methyltransferase)
- SUV39H1 (SUV39H1 histone lysine methyltransferase)
- MKI67 (marker of proliferation Ki-67)

Gene list: CRCGN014_HEPG2_24H:P07
n-(1-naphthyl)ethylenediamine.2hcl 40.0 um perturbation at 24 h in HEPG2 (Carcinogenome)
